Organism: Homo sapiens
Source: Harmonizome dataset NIBR DRUG-seq U2OS MoA Box Gene Expression Profiles
Set type: drug perturbation
Association: gene-drug perturbation associations by differential expression of gene following drug perturbation
Measurement: gene expression by RNA-seq

Increased expression (29):
- COX5B (cytochrome c oxidase subunit 5B)
- ATP5MF (ATP synthase membrane subunit f)
- RPL31 (ribosomal protein L31)
- NBEAL1 (neurobeachin like 1)
- RPS7 (ribosomal protein S7)
- RPL19 (ribosomal protein L19)
- RPS26 (ribosomal protein S26)
- FAU (FAU ubiquitin like and ribosomal protein S30 fusion)
- RPS15A (ribosomal protein S15a)
- MT1E (metallothionein 1E)
- NDUFB11 (NADH:ubiquinone oxidoreductase subunit B11)
- RPLP1 (ribosomal protein lateral stalk subunit P1)
- ATP5PO (ATP synthase peripheral stalk subunit OSCP)
- LARP6 (La ribonucleoprotein 6, translational regulator)
- RPL12 (ribosomal protein L12)
- DYNLL1 (dynein light chain LC8-type 1)
- RPS28 (ribosomal protein S28)
- NDUFB2 (NADH:ubiquinone oxidoreductase subunit B2)
- BOLA3 (bolA family member 3)
- UQCRQ (ubiquinol-cytochrome c reductase complex III subunit VII)
- MRPS21 (mitochondrial ribosomal protein S21)
- RPA3 (replication protein A3)
- RPL13A (ribosomal protein L13a)
- RNF181 (ring finger protein 181)
- MYL12B (myosin light chain 12B)
- RPS19 (ribosomal protein S19)
- NDUFB6 (NADH:ubiquinone oxidoreductase subunit B6)
- RPS17 (ribosomal protein S17)
- ANXA2 (annexin A2)

Decreased expression (4):
NIP7 TRIP4 HLA-B PPP2R1A

Gene set: BF-26-MB27_0.01uM
Dose=0.01uM, Izorlisib, Phosphatidylinositol 3-Kinase gamma (PI3Kgamma) Inhibitors;Phosphatidylinositol 3-Kinase beta (PI3Kbeta) Inhibitors;Phosphatidylinositol 3-Kinase alpha (PI3Kalpha) Inhibitors targeting PIK3CA, PIK3CB, PIK3CG (Novartis, 49784945)
Link: https://pubchem.ncbi.nlm.nih.gov/compound/49784945
